# BRD-K99028283

Organism: Homo sapiens
Source: Harmonizome dataset LINCS L1000 CMAP Chemical Perturbation Consensus Signatures
Set type: small molecule perturbation
Association: gene-small molecule associations by differential expression of gene following small molecule perturbation
Measurement: gene expression by L1000 assay

Increased expression (209):
INTS6, RRN3, PAPOLA, STAM, ZNF143, H2AZ1, ITGAM, DHX15, NCKAP1, PICALM, BLTP3B, FZD1, H2BC12, UBR7, GALNT1, TXNRD1, TWF1, APC, TMED7, ITGBL1, CEP290, UPK1A, PARP8, RINT1, RLIG1,
ACTR3, ZNF135, UGGT2, ERCC6L, BMI1, PAPPA2, NSD3, GOSR1, MFAP3, ZCCHC4, CDK13, AP1AR, MED17, MTHFD2, STEAP1, CHMP3, BPGM, SEPTIN7, ARCN1, TOGARAM1, EGOT, PDS5B, TVP23B, CEP104, FNBP1,
PDE10A, SRPK1, MTO1, COL8A2, LPIN2, FCHSD2, HAUS3, APPL1, CDYL, ZWINT, ZNF43, RP2, PBRM1, ARHGEF12, TOX3, RECQL, SH3GL2, PRDM10, MCM9, PCNX4, APOOL, NEK11, USO1, ZBTB11, ZNF518A,
TRIP11, PRSS8, RCOR1, KDELR2, DNAJA1, MS4A5, ITM2B, PIK3C3, PLCXD1, SOCS6, AFG2B, GRSF1, UBE3A, MANEA, TOP1, ZBTB43, AHCTF1, ZNF184, TOP2A, RNF6, SCN3A, TRIM24, TMEM33, RALBP1, ATP2C1,
CDR2, ZBED8, MMP8, TAS2R10, DCN, CENPE, IBTK, DDAH1, VEGFC, NAA50, ERI2, MAP2K1, TAP1, GM2A, ZNF84, WDFY3, N4BP1, EGLN1, DIAPH3, FMOD, LMO7, METTL4, NMBR, MORC3, TUT7,
ZBTB10, LRP2BP, IPO5, ZNF175, TNFAIP6, PTPN11, SALL1, EXD2, OBI1, SOCS5, ZFX, LIG4, THUMPD1, ANKRD12, ENPP4, GNE, ECT2, ZFYVE16, MKLN1, FBXO34, SC5D, NKX2-2, SNX3, ZNF180, TNFAIP8,
TTC28, WAPL, PPP1R12A, ITCH, POLQ, SLTM, ACOX3, NID2, CD84, RELN, CDC27, RNF4, UAP1, BIRC2, BRIX1, MFAP3L, TRMT11, CCDC15, ARF4, VAPA, BMP5, MORF4L2, TASOR2, P2RY13, TBC1D4,
TAS2R16, SENP6, RAP2A, FBXO28, CDC5L, NDUFA5, MTERF1, MNDA, OMD, TMEM100, PTGDR, ALCAM, STAT1, TMEM87A, KCNB1, SCRG1, HSD11B1, CPEB3, ZNF257, MSANTD2, ZFR, ZNF197, GNB1, TNFAIP3, C9orf78,
ZNF148, TAT, STRAP, PARN, BZW1, ZCCHC8, CKAP4, WDR19, TBC1D12

Decreased expression (345):
ERI3 MAP3K12 FDXR FANCA CDHR5 AAAS NT5C MXD3 ZNF821 AMDHD2 PSKH1 KDELR1 GAMT GAA COG4 ACVRL1 RBPJL ARMC7 PAFAH1B3 MYO15B CACNB1 ZDHHC24 TAF1C CAPN5 COQ4
ABCD1 NAA10 RPL10 AMH DEAF1 DNM1 MGAT4B VAC14 B4GAT1 ACADS TMEM143 SHC3 SHFL NT5DC2 BCAS4 POLDIP2 TAF6L DCAF15 BAG1 ENTPD6 PPP5C ARFIP2 PRR15L OSGEP RPS6KB2
APOA4 PPP6R2 CTSD POLR2E EPB41L1 TNK2 NRBP1 PTCH2 PML ATF6B SLC6A7 C22orf31 LMBR1L R3HCC1 SCARB1 TUBB4A GRM4 CYBC1 ANAPC2 STRN4 ZMAT5 PLEKHO1 PEX16 GATD3 B4GALT7
SIGIRR ABR KANSL3 ABO ABHD4 PCIF1 LIG1 VPS72 TKFC DOC2B G6PC3 PPDPF MTSS2 MPST HR APBB3 UNC119 ABCB8 GRTP1 ANGPTL8 CEND1 FADS3 ALPI PGAP6 UAP1L1
PDCD1 SLC26A6 NBEAL2 LAGE3 GTF2F1 PKD2L1 PCDH1 AGPAT2 SUPT6H LAMTOR2 GSDMD GPS1 ATN1 TMEM94 ZSCAN2 SACK1E DDX41 MOSPD3 SMPD2 FNTB BBLN IDH3G TPRA1 NMUR1 SLC25A23
COMMD4 PDLIM7 PRDM12 GALK1 NUP214 BTNL8 REX1BD TRPV4 ZNF79 TAFAZZIN TCOF1 PFKFB4 CDHR2 DHX58 RHO SREBF1 MEGF6 FASN BORCS6 SIT1 NREP TRAPPC6A ADGRL1 BFSP2 SMG6
ACOT8 RMND5B ARHGEF11 TREH CCL1 VEGFB OXT NINJ1 IL22RA1 LDB1 TMEM160 SAMD4B TLE5 EPO TESK1 TOP6BL GPX4 CYB561 TNFRSF8 TBXAS1 GFER TMEM214 TAF10 HCFC1R1 DMRT1
FOXB1 PLEKHJ1 OSBPL7 DDX51 ZBTB48 MMP15 MT1HL1 MAP4K2 NBR2 JMJD7 SYNPO PODNL1 PRKACA CNOT6 MTUS1 ADISSP PDPR DEFA6 HIF1AN NDRG4 SUGP1 BAX BCL7C AURKB CARM1
DNM2 MSC ALDH7A1 ZNF444 HDHD3 APH1A FAT2 LPO CPLANE2 TRIP10 CACNB3 RAB40C SSTR1 SH3GL1 FSD1 SNCG POU2F2 RAB4B IMPG2 TJP3 PGS1 PTMS SAP30BP CALM3 COL7A1
TRPC2 PSPN PKN1 PRPF31 RLBP1 NAGLU TSSC4 GATB LMO1 FKBP8 NIPSNAP1 PLCB2 P2RX4 ATP5MC2 GFUS POLR3C HOXB1 RAB3A ZYX ARF5 DNAJB5 TIMP2 PPP2R1A CIB2 CFAP410
TEDC2 MRPL12 UBTF PIWIL2 GNB3 PMVK UTRN ECE1 POU2F1 MCPH1 PLEKHH3 VIL1 IGF2BP3 CLCN2 MVP MRPS7 PSMC4 TMUB2 NCLN SH2D2A TOLLIP STAT2 LMX1B SIRT6 ACE
DGKA SGSH NADSYN1 MECR GSN MT1E APRT DNPEP RASSF7 ATP5F1D PNPO MLEC SLC22A7 NAT9 PGPEP1 TST SLC35H1 MRPL28 DOCK6 NOS3 NAPA SLC35F6 SV2A PCBD1 MAPK3
TNPO1 ACSF2 BMP3 PRICKLE3 FBXL8 NPM3 PIDD1 MRPL23 SLC22A8 DGCR6L VENTX EXT1 UBAP2L SLC16A8 KLHL1 SPTBN2 RRP1 ETFB PLEKHG6 TAPT1 COPE GABRE CNTFR POLL EFNA4
SLC6A11 EPPK1 ZNRD2 EDN2 HSD17B8 SEMA6B HAUS7 PCYT1A CDK4 TRABD TPSG1 APOE NCDN CNOT3 MPDU1 RTL8A FOXH1 DIPK2B DHRS3 COMMD9
